# strophanthidin-5826

Organism: Homo sapiens
Source: Harmonizome dataset CMAP Signatures of Differentially Expressed Genes for Small Molecules
Set type: small molecule perturbation
Association: gene-small molecule associations by differential expression of gene following small molecule perturbation
Measurement: gene expression by microarray

Increased expression (99):
ABL2, ADAMTS1, ADM, AMOTL2, ANKRD12, ARC, ARID5B, ARL14, ATF3, BAMBI, BCL6, BIRC3, BMP2, BTG2, C3orf52, CCN1, CCN2, CCNL1, CD83, CDKN1A, CDKN1C, CDKN2AIP, CITED2, CLDN1, CLK1,
CRISPLD2, CTH, CXCL2, CYP1B1, DDIT3, DLX2, DNAJB1, DUSP1, DUSP10, EGR1, ELF3, ETS2, FAM53C, FOS, FOSB, FOSL2, GADD45A, GADD45B, GEM, H2AC25, H2BC8, H4C8, HBEGF, ID2, ID3,
IER5, IKZF5, IL11, IL33R, IL6, IP6K2, IRS2, JUN, JUNB, JUND, KLF2, KLF4, KLHL20, MAFF, MCL1, MYLIP, NFKBIA, NR4A2, NXF1, PMAIP1, PPP1R15A, PSPC1, PTGS2, REL, RHOB,
RND1, RSRC2, RSRP1, SAT1, SGK1, SIK3, SIRT1, SLC30A1, SNAPC1, SOCS1, STK17B, STX3, TENT5C, TEX14, TIPARP, TNFAIP3, TNFSF9, TRA2A, TSC22D1, TUFT1, TXNIP, ZBTB10, ZFP36, ZNF335

Decreased expression (99):
ZBTB3, ANKRA2, FASTKD3, HMG20A, HOXA9, RNF19A, TCEA2, CDH7, ANKRD46, WDR5B, ZKSCAN3, FHOD1, CCZ1B, GSPT2, CHST12, ZBTB24, SHROOM2, POP1, NPR3, GUSBP3, PNMA1, ARHGEF5, GLCE, LRRC8D, HMGA2,
S100PBP, LMNB1, SNPH, BHLHE41, NOL12, RGS20, IL17RB, ANKRD36B, AKR1C3, CCNA2, RPP40, CCDC51, FAIM, CDC7, HPF1, WNT5A, ZNF232, JRKL, RIN2, CDADC1, STAG3L1, FADD, KCNN4, PALB2, XPA,
COBL, BTBD3, ZBED8, HILPDA, UBAC1, GARRE1, DNAAF2, AHNAK2, FKBPL, GEMIN6, ITPKB, ZFP69B, CINP, NIF3L1, ZNF239, FBXW2, FPGT, POLR1B, ABCC5, LOC100272216, RUFY2, RIOX1, SPATA7, ATP8B1, CHST10,
HOXA10, STBD1, PCYOX1L, CBX7, IFIT5, ZNF248, CUTC, RFC4, POLI, INPP5E, OXSM, KLF11, SPRY1, CBR3, TYW2, RDH14, WDR91, NSUN5P2, GID4, ZNF652, ZNF365, POGK, ASB13, HPS6
